Organism: Mus musculus
Source: Enrichr library RNAseq Automatic GEO Signatures Mouse
Set type: genes differentially expressed between conditions of a GEO RNA-seq study

Up-regulated or higher (250):
2610528J11Rik, 2900026A02Rik, A930003A15Rik, AA986860, Abca2, Abca7, Abcb9, Abi2, Accsl, Ache, Adcy5, Alkbh5, Amd1, Amd2, Ap5m1, Apcdd1, Arhgap23, Arhgef7, Arid2, Arrb1, As3mt, Atp2a3, Atp6v0a2, Bcr, Bean1,
Bicd1, Bicd2, Bin2, Bkgd, C1galt1, Calu, Camk1, Camkk1, Camsap1, Cant1, Capn2, Capn5, Casd1, Cav2, Cavin1, Cc2d2b, Ccnd1, Ccnd3, Ccni, Ccny, Cdc42bpb, Cdca8, Cdkn2d, Ceacam1, Cerk,
Cers2, Chst11, Clca3a1, Clec4g, Clstn1, Cmtr1, Cnr2, Copa, Cpeb4, Cpq, Ctif, Ctnna1, Cyba, Cyp2b10, Cysltr2, Ddah2, Dennd4c, Dlg4, Dock5, Dusp3, Ehd4, Eif4a2, Emc10, Emilin1, Entr1,
Epor, F10, F13a1, Fam217b, Fam78a, Fbxw11, Flna, Fmo5, Gbe1, Gfod1, Gm12857, Gm14296, Gm21742, Gm28437, Gm28661, Gm37201, Gm8038, Gnaz, Gng12, Gnpat, Gpd2, Grcc10, Grina, Grtp1, Gypc,
H1f2, H2bc12, H2bc15, H2bc4, Hectd4, Hsdl1, Icmt, Igtp, Inpp5b, Itga6, Itgb2, Itgb3, Itpkb, Itsn2, Kcng2, Kcnj5, Kif13a, Kif5b, Laptm4b, Ldha, Lgals3bp, Lgalsl, Lims1, Lrp10, Ly6g6c,
Mapk6, Mark4, Mast2, Mavs, Mdga1, Mex3c, Mfsd2b, Mgmt, Micu2, Mid1, Mknk1, Mlec, Mob2, Mob3a, Mphosph9, Mpl, Mr1, Mtss2, Muc13, Muc20, Mvb12b, Myh9, Nacc2, Ncoa4, Nfic,
Nipal3, Nlk, Nrxn2, Nt5c2, Nucks1, Or2v1, Ormdl1, Padi2, Pde5a, Pdgfa, Pdk1, Pdzk1ip1, Piga, Pigg, Pigq, Pik3cg, Pip4k2a, Pitpnm1, Pitpnm2, Plek, Ppfia1, Ppp1ca, Ppp1r18, Ppp1r2, Ppp1r9b,
Mbp, Prkab1, Prkag1, Ptger3, Ptpn11, Pmp22, R3hdm2, R3hdm4, Rab36, Rap2c, Rasgrf2, Rasl10a, Reep2, Rfk, Rnasek, Rnf128, Ro60, Samd14, Scamp2, Scamp5, Serpinb9, Siae, Slc1a4, Slc22a3, Slc24a3,
Slc38a10, Slc66a2, Slc6a4, Slc9a1, Slc9d1, Src, Ssbp4, Ssr1, Stx11, Tacc1, Taf13, Tcf25, Tesc, Tfec, Tgfb1, Thsd4, Tie1, Tm4sf19, Tmem14c, Tmem151b, Tmem19, Tmem242, Tmx1, Tmx4, Tnfrsf21,
Tollip, Tor4a, Tpi1, Tpst2, Trim9, Tsc22d3, Ttll1, Tubb1, Ubxn2a, Ubxn6, Ufsp1, Uhmk1, Ulk2, Unc119, Usp5, Usp54, Vav1, Vcl, Vdac3, Vwf, Wdtc1, Zbtb38, Zfp426, Zfp628, Zfpm1

Down-regulated or lower (250):
1110059G10Rik 1500011B03Rik 1700025G04Rik 4930595D18Rik 5330438D12Rik Abtb3 Ackr2 Adarb1 Agap3 Ank Anp32a Apol7c Arhgap31 Atp6v1f Atxn7l3b B230219D22Rik B330016D10Rik BC029722 Bcl2 Bcl2l11 Bmal2 Btbd8 Camk2d Camta1 Ccdc202
Cd163 Cd209c Cd24a Cd74 Cd93 Cdk6 Cdkn2b Cela1 Cfap45 Chac2 Chml Cndp1 Cpa2 Creb5 Crebzf Cstf2t Ctdspl2 Ctxn1 Cyp2c70 D030025P21Rik D8Ertd738e Dcstamp Ddit3 Dennd2a Dnaaf19
Dpys Draxin Dusp18 Dusp23 Dzip1l E030030I06Rik Eid1 Eif4ebp1 Eif4g3 Elf1 Ensa Ep400 Epb41l5 Ephb2 Erdr1x Ethe1 Evi2 Fbxl2 Fcgr1 Foxj3 Gad1 Gimap4 Gin1 Ginm1 Glipr2
Gm10275 Gm10443 Gm10638 Gm10643 Gm11344 Gm11346 Gm11853 Gm13033 Gm15500 Gm17132 Gm17147 Gm18186 Gm2011 Gm21244 GM28285 Gm28650 Gm38158 Gm4332 Gm4366 Gm45038 Gm45140 Gm5148 Gm6366 Gm9531 Gm9794
Gng11 Gp1ba H2ac18 H2ac19 H2af-ps2 H2aj H2bc6 H3c14 H4c3 H4c9 Hbp1 Hexim2 Higd2a Hmga2 Hormad2 Hsd17b14 Hsf2bp Ica1 Iglc2 Iglc3 Il21r Il4 Inpp1 Ints6l Irak3
Jcad Kdm5d Kif2c Krcc1 Lamp5 Leng9 Lgr5 Lim2 Loxl1 Lrat Lrrn3 Lst1 Mdk Mllt3 Mmp19 Mras Msrb2 Mtmr1 Mturn Myh15 Mzb1 Nabp1 Ncbp2as2 Ndst4 Neb
Ngrn Nlrp6 Nop10 Nup42 Osbpl9 P2ry13 Pcdhga8 Pcnx2 Pde6h Pigc Pik3r5 Pkp4 Plcb1 Plxdc2 Prdm11 Prdm2 Prkcb Ptpre Ptx3 Rbbp6 Rbm11 Rdx Rfx7 Rgs6 RP23-220F20.2
RP24-560O24.2 Rpl13 Rpl13a Rpl14 Rpl22 Rpl22l1 Rpl35a Rpl36al Rpl38 Rpl8 Rplp2 Rps14 Rps15 Rps15a Rps16 Rps16-ps2 Rps17 Rps18-ps5 Rps18-ps6 Rps19 Rps20 Rps25 Rps27 Rps28 Rps29
Rps3 Rps3a1 Rps3a2 Rps6-ps4 Rps8 Samd1 Samd9l Sap18 Sbds Set Slc22a4 Slc25a46 Slc27a2 Slc39a4 Slc7a11 Smim10l1 Snn Snx30 Sox12 Rp2 Sult2a7 Taf1a Teddm2 Tlr12 Tmem203
Tmem41a Tmem60 Top1 Trafd1 Trem2 Trim30b Tspyl1 Tubb2b Txndc11 Uqcc5 Urgcp Vmn1r65 Vmp1 Vps53 Vsig2 Xcr1 Ypel5 Zc3h13 Zcchc10 Zfp260 Zfp281 Zfp36l2 Zfp825 Zfp87 Zrsr2-ps1

Gene list: Purified Platelets Nxf1 Platelet GSE141159 1
Study: GSE141159
